Organism: Homo sapiens
Source: Enrichr library LINCS L1000 Chem Pert
Set type: genes differentially expressed after treatment with a drug or compound
Resource: https://clue.io/

Up-regulated or higher (103):
- AMIGO2 (adhesion molecule with Ig like domain 2)
- SERINC3 (serine incorporator 3)
- SERPINA3 (serpin family A member 3)
- IDH1 (isocitrate dehydrogenase (NADP(+)) 1)
- S100P (S100 calcium binding protein P)
- PLVAP (plasmalemma vesicle associated protein)
- ALCAM (activated leukocyte cell adhesion molecule)
- IFIT1 (interferon induced protein with tetratricopeptide repeats 1)
- SCARB1 (scavenger receptor class B member 1)
- MYO1B (myosin IB)
- OSR2 (odd-skipped related transciption factor 2)
- ISG15 (ISG15 ubiquitin like modifier)
- MXD4 (MAX dimerization protein 4)
- OLFML2A (olfactomedin like 2A)
- C3 (complement C3)
- PPL (periplakin)
- HMOX1 (heme oxygenase 1)
- ATP9A (ATPase phospholipid transporting 9A)
- RALGDS (ral guanine nucleotide dissociation stimulator)
- TIMM22 (translocase of inner mitochondrial membrane 22)
- XBP1 (X-box binding protein 1)
- NDRG1 (N-myc downstream regulated 1)
- KRT6A (keratin 6A)
- SERPINF1 (serpin family F member 1)
- TRIM29 (tripartite motif containing 29)
- SCNN1A (sodium channel epithelial 1 subunit alpha)
- MXRA5 (matrix remodeling associated 5)
- MYL9 (myosin light chain 9)
- TACSTD2 (tumor associated calcium signal transducer 2)
- GANAB (glucosidase II alpha subunit)
- EPHX1 (epoxide hydrolase 1)
- MSMO1 (methylsterol monooxygenase 1)
- SYBU (syntabulin)
- S100A8 (S100 calcium binding protein A8)
- IRF9 (interferon regulatory factor 9)
- CARMIL1 (capping protein regulator and myosin 1 linker 1)
- MSMB (microseminoprotein beta)
- TM7SF2 (transmembrane 7 superfamily member 2)
- PDCD4 (programmed cell death 4)
- H2AC6 (H2A clustered histone 6)
- PRSS23 (serine protease 23)
- KRT14 (keratin 14)
- CDK2AP2 (cyclin dependent kinase 2 associated protein 2)
- CYP4B1 (cytochrome P450 family 4 subfamily B member 1)
- NUPR1 (nuclear protein 1, transcriptional regulator)
- ERMP1 (endoplasmic reticulum metallopeptidase 1)
- TOX3 (TOX high mobility group box family member 3)
- DSP (desmoplakin)
- TBX2 (T-box transcription factor 2)
- TTC39A (tetratricopeptide repeat domain 39A)
- PIK3R1 (phosphoinositide-3-kinase regulatory subunit 1)
- CD99 (CD99 molecule (Xg blood group))
- AKR1C2 (aldo-keto reductase family 1 member C2)
- GLUL (glutamate-ammonia ligase)
- ABLIM1 (actin binding LIM protein 1)
- HMGCS1 (3-hydroxy-3-methylglutaryl-CoA synthase 1)
- TPD52L1 (TPD52 like 1)
- HSPB1 (heat shock protein family B (small) member 1)
- AQP3 (aquaporin 3 (Gill blood group))
- PERP (p53 apoptosis effector related to PMP22)
- AKR1C3 (aldo-keto reductase family 1 member C3)
- DKK3 (dickkopf Wnt signaling pathway inhibitor 3)
- FN1 (fibronectin 1)
- GATA3 (GATA binding protein 3)
- UGDH (UDP-glucose 6-dehydrogenase)
- ATP1B1 (ATPase Na+/K+ transporting subunit beta 1)
- S100A9 (S100 calcium binding protein A9)
- MYO6 (myosin VI)
- MTSS1 (MTSS I-BAR domain containing 1)
- CFB (complement factor B)
- CRIP1 (cysteine rich protein 1)
- ASS1 (argininosuccinate synthase 1)
- AKR1C1 (aldo-keto reductase family 1 member C1)
- ZNF91 (zinc finger protein 91)
- KRT17 (keratin 17)
- NEBL (nebulette)
- AMACR (alpha-methylacyl-CoA racemase)
- SPON2 (spondin 2)
- FGA (fibrinogen alpha chain)
- PSAP (prosaposin)
- ASCL1 (achaete-scute family bHLH transcription factor 1)
- BPHL (biphenyl hydrolase like)
- FGB (fibrinogen beta chain)
- FXYD3 (FXYD domain containing ion transport regulator 3)
- NOTCH3 (notch receptor 3)
- PIK3R3 (phosphoinositide-3-kinase regulatory subunit 3)
- PDIA3 (protein disulfide isomerase family A member 3)
- UCP2 (uncoupling protein 2)
- KRT7 (keratin 7)
- CAT (catalase)
- JUP (junction plakoglobin)
- ZNF395 (zinc finger protein 395)
- CXCL5 (C-X-C motif chemokine ligand 5)
- CEBPD (CCAAT enhancer binding protein delta)
- SCGB1A1 (secretoglobin family 1A member 1)
- BAMBI (BMP and activin membrane bound inhibitor)
- CDH1 (cadherin 1)
- IFI44L (interferon induced protein 44 like)
- KRT5 (keratin 5)
- CAPN1 (calpain 1)
- TGFBR3 (transforming growth factor beta receptor 3)
- HERC6 (HECT and RLD domain containing E3 ubiquitin protein ligase family member 6)
- TAGLN (transgelin)

Down-regulated or lower (89):
ANP32E APOBEC3B ASPM AURKA AURKB BIRC5 CCNA2 CCND1 CCP110 CDC20 CDC25A CDK1 CENPU CLC CTNNAL1 DLGAP5 DPYSL2 DTL DUSP4 DUSP5 DUSP6 EPHA2 EREG ETV1 ETV5
FOS FOSL1 FSD1 GAL GEM HBEGF HJURP IER3 IGF1R IL13RA2 KIF11 KIF14 KIF18B KIF20A LIF MAD2L1 MCM2 MELK MGLL MKI67 MYBL1 MYC NANOG NCAPG NELL2
NFE2L3 NMU NT5E NUDT11 NUSAP1 PCLAF PDP1 PFKM PHLDA1 PLAC8 PLK1 PNMA2 PRC1 PRG2 PRKACB PRKCB PRSS2 PRSS3 PSRC1 PTX3 RACGAP1 RRM2 RTN1 SACS SERPINE2
SFRP1 SPC25 SPRY2 SPRY4 TIAM1 TMEM158 TOP2A TPX2 TSPAN5 TYMS UBR7 UPP1 YKT6 ZWINT

Gene set: LJP006 HCC515 24H-PD-0325901-0.37
